Organism: Homo sapiens
Source: Harmonizome dataset Carcinogenome Chemical Perturbation Carcinogenicity Signatures
Set type: small molecule perturbation
Association: gene-small molecule perturbation associations by differential expression of gene following small molecule perturbation
Measurement: gene expression by L1000 assay

Increased expression (29):
PPARG, MSRA, DCUN1D4, ABCC5, CHN1, NUDT9, C2CD2, MAP7, LPAR2, P4HTM, CLPX, CEP57, ANKRD10, GSTZ1, ST3GAL5, KIF14, STX1A, DIPK1A, MAST2, TIMM17B, EZH2, CCNA1, CCNF, CXCL2, DNA2,
SACM1L, SYNGAP1, RFNG, PRKCH

Decreased expression (19):
- CCNB2 (cyclin B2)
- SLC7A5 (solute carrier family 7 member 5)
- NFKBIA (NFKB inhibitor alpha)
- LDHD (lactate dehydrogenase D)
- CDC20 (cell division cycle 20)
- ARID5B (AT-rich interaction domain 5B)
- ST6GALNAC2 (ST6 N-acetylgalactosaminide alpha-2,6-sialyltransferase 2)
- CASP7 (caspase 7)
- DNTTIP2 (deoxynucleotidyltransferase terminal interacting protein 2)
- BPHL (biphenyl hydrolase like)
- OXA1L (OXA1L mitochondrial inner membrane insertase)
- PRPF4 (pre-mRNA splicing tri-snRNP complex factor PRPF4)
- HERPUD1 (homocysteine inducible ER protein with ubiquitin like domain 1)
- NGRN (neugrin, neurite outgrowth associated)
- PKIG (cAMP-dependent protein kinase inhibitor gamma)
- MCOLN3 (mucolipin TRP cation channel 3)
- HMOX1 (heme oxygenase 1)
- ITFG1 (integrin alpha FG-GAP repeat containing 1)
- VPREB3 (V-set pre-B cell surrogate light chain 3)

Gene list: CRCGN014_HEPG2_3H:O13
1-hydroxyanthraquinone 40.0 um perturbation at 3 h in HEPG2 (Carcinogenome)
